Organism: Homo sapiens
Source: Enrichr library HDSigDB Human 2021
Set type: gene signatures collected for Huntington's disease research
Resource: https://www.hdinhd.org/

Genes (628):
LBX1, CTNNA3, MYO1D, CDH19, SEMA6A, NFASC, CAPN6, SLC25A45, SP7, JAKMIP3, LDLRAP1, FGF7, HTR3A, RHBDL2, MISP3, TUBB2B, JOSD2, GLIS1, ADRA1D, PARVB, MAP6D1, DNAH8, CA2, HEBP1, LMTK1,
BTBD16, GDF10, ADH1A, TRIM36, RAB33A, MPZ, GSTO1, SH3TC2, BMP3, SLC4A2, EFNB3, HOXA10, HOPX, SIRT2, ARHGEF19, RETREG1, GJB1, CPOX, NEFH, CHST5, GAS7, ESRP1, KCNE4, LMBR1, SMAD7,
FHDC1, ITGAD, PEX5L, MYO5C, PPP1R17, GPR176, SEC16B, TBX2, MFAP5, PLEKHB1, SLC35G2, BMF, PTGER2, MIR338, ERBB3, RGS3, LMO2, CDH8, PLEKHH1, FNBP1, CLDN14, UBAP1L, COL9A1, HOXD11, PACS2,
ZBTB7B, TLL2, PLA2G4A, PLXNB1, FBXO32, GPR62, SHISA4, CMTM5, HOXC6, HOXD4, CLRN1, TMBIM1, HOXB8, LRRC38, NPTX1, RHPN2, BACE1, TENM3, KCNJ2, CHODL, OTUD7B, ALDH3B2, MAPK3, TRIM13, TMEM182,
ITGA2B, PTPN20, MYO1E, CCN4, PLP1, ADAM19, MAP1A, HS3ST1, HOTAIRM1, ENDOD1, SCUBE3, SMURF1, C1QTNF9, CCNYL3, MYH7B, CCL8, CCKAR, SYT2, SLC5A11, EBF1, IL17RA, SHISAL2B, HOXA7, CLVS1, HSD17B7,
NPSR1, CA14, EBP, HAPLN2, PDGFB, EML1, PLK3, FKBP9, TLE2, PROSER2, TCFL5, SYNJ2, GSN, HOXC10, CLDN1, HOXD1, CCL11, MTUS1, IGSF3, GPR37, PRDM13, DNAH10, NPBWR1, IL23A, NOD2,
LLGL1, A2M, ELAVL3, LSP1, CSRP1, TMPRSS5, MOG, FZD5, TYRO3, PHLDA3, FAH, CHST6, RERG, OPALIN, SYTL2, KIF19, IGFBP7, COL8A1, RINL, TUBB2A, FA2H, TPPP, TAC1, S1PR5, ADO,
SPEF2, FNTA, RASAL1, KY, HOXA2, RAB44, ENC1, SEMA3E, PDLIM3, RAB7B, SNX15, DIXDC1, GLRA3, PRDM8, EBF3, INSC, RHOU, PRR5L, SEPTIN4, PRKCI, IRS4, HOXD10, MLKL, SLC24A2, HOXC9,
ARHGEF10, STRN, TMEM98, HOXA1, IGSF11, RAB11B-AS1, CASR, BCAR1, PAQR8, FAM43A, IPPK, CSRNP1, HSPA1B, B3GNT9, BCHE, EHHADH, ALDH3B1, GPAT3, TRAV5, SPATA31F2P, CDKN1C, SHB, RFTN1, C1QL2, ACY3,
MX1, CNP, CDC42EP2, SEMA4D, RHPN2P1, DNAH11, TGFBI, TSPAN15, AFAP1L1, HOXB9, HOXA5, HOXA11-AS, TMEM141, KCNK3, SPATA31F1, BDKRB1, NCBP2L, ACSL1, HMGCS1, TENM4, PIEZO2, PARM1, GIPC1, PAX3, SLC45A3,
ANO5, C1QTNF3, CPM, LPAR1, RAMP3, STXBP2, INF2, HOXB13, IGF2BP2, PODXL, NPM3, AACS, HOXB4, ACOT7, CARNS1, GLRA1, JPH2, ADAMTS4, IL5, CRTAC1, ITIH3, CEP295NL, CD200R1L, ARHGEF37, EPHB1,
GRP, TMEFF2, SUSD5, DNAI2, WIF1, ITGB4, TEX52, RUNX2, ADAMTS18, FGF5, KIF6, ADCY7, DDR1, PLCH2, PEDS1-UBE2V1, CD200R1, NIPAL4, PHKG1, GALNT6, ATP8B1, SYNDIG1, MIR219A2, IRAK3, BARX2, DPT,
PAX2, FAIM2, HOXB2, B3GALT5, LGI3, DDC, HOXB7, RHOJ, ARPC1B, GRHL1, HHIP, SLIT1, PIGA, HOXC8, COL2A1, TMEM88, JPH1, RAP1A, COL27A1, ANGPT4, HOXD3, C1QTNF9B, CORIN, NKX6-2, MOB3B,
ELOVL7, ERMN, ASB4, SECISBP2L, PLEKHG1, TMEM151A, HOXA6, DCHS2, CLDN11, LMNA, HOXD8, DIP2A, PIM3, REEP5, SLC35D3, CLMN, ST18, CARD19, ALOX5, LY6G6F, CRAMP1, MACROD1, CAPN5, PROB1, TFEB,
KNDC1, GRB14, CD82, ONECUT2, SHISA2, GLTP, KCNK13, TMEM268, MBL2, KBTBD13, TMTC1, AGPAT4, SKAP2, PLEKHA1, ITGB3, MAL, MOBP, ZNF503, LHX4, LCK, MYBPC1, ACSL3, HOXC4, CCL13, HOXD9,
GGCT, SORL1, ARC, PARD6B, ENPP4, KLK1, ESR1, SEC14L1, DNAH17, DLK1, ABLIM2, DEPDC1B, SV2B, IL12RB1, PLAU, SFT2D3, SSPOP, CCNYL1, PKD2L1, FNTB, TMC6, FIGNL2, XRCC3, RNF122, SORBS3,
UBL3, FAM89A, ARHGAP23, TSPAN2, APOD, SMCO3, CARHSP1, SV2A, GRAMD2B, ZC3HAV1, DEPDC7, OSR2, IRX5, GRHL3, SPATA13, DHCR24, MVD, PDLIM2, PLAUR, APLN, LGR5, FGFR2, FAM107B, TMEM125, DUBR,
BFSP2, PLCG2, CERS2, TTYH2, DRGX, GADD45G, WNT3, DDIT4L, CORO2B, MAN1A1, EMCN, ADH1B, TPPP3, BDNF, RTKN, ARID3B, LITAF, PLAAT3, HOXC13, CILP, EXTL1, ALDH1A3, ENO4, ELOVL1, PRR18,
HOXC12, NCBP2, ELL2, SGMS2, RELT, BACE2, SLC6A2, MYRIP, SLC48A1, MAG, ADAP1, SACK1F, RRAS2, PTPRB, HOXA4, NEUROD4, SMOC2, COLEC11, TPRN, MCAM, TMEM170A, HACD2, ANO1, MAPK8IP1, COL14A1,
OMP, DOK7, PAQR6, NIPA1, GALNT12, CEMIP2, CRYAB, PCYT2, DEPTOR, HMGA2, ACSS2, GAMT, RAB37, ADCY8, NINJ1, FAM222A, PI15, ETNK2, DAAM2, HOXB5, CHURC1-FNTB, CCNYL2, UGT8, TMEM117, KIF21A,
HOXA-AS3, CYP2J2, KIAA0930, TSPAN9, IRX2, ASPA, NDRG1, THSD4, FHL3, SMIM1, LDLR, KCNK5, STON2, CDK18, MIR138-1, B3GNT6, HOXC5, PPP1R14A, MARCHF8, EPHA1, TPD52, FOXB1, LIN28B, C1QC, ENTPD5,
TRANK1, RFFL, MAP7, NELL1, MICALL1, EN2, PI16, FGD3, PROM1, PLEKHG3, PPP1R16B, SMTNL2, HSPA1A, HOXC11, FRMD4B, TMEM63A, PTGFRN, PLXDC1, PLPP2, EBF2, CYP51A1, CCDC187, CCDC13, ADSS1, NFE2L3,
IRX3, ITGA9, FGFR3, ARHGAP22, STXBP6, CCP110, GSG1L, KLHL4, RALGDS, GBX1, CNKSR3, YPEL2, HOXA13, GJC2, SLC12A2, CYP3A43, PEDS1, ABCA8, CHST8, VSIR, SYCP2, GSS, STAC2, RBKS, SPMIP7,
DPEP1, NKX6-1, APLP1, TNNI1, IRX1, HOXA3, CYP27A1, KLHL2, GDNF, UNC5B, PRIMA1, PRICKLE1, PRKCZ, EGR2, FLT3, CDKN2A, TALDO1, HMGCR, PTPN14, NKAIN2, TLE6, MYRF, CDHR2, ABCA2, RGS16,
SNAI2, TUNAR, HOXB3, DNAJB2, POU4F1, CYP3A5, CLIC4, SYCP2L, PLAG1, CELSR1, PAPPA, NOD1, CLDN19, ADRA1B, PPP2R2C, ADH1C, RHOG, SGK2, HOXB6, MX2, LY6G6D, SYNGR2, RAMP1, HOTAIR, TRIM59,
EVI2A, PADI2, ZDHHC9

Set: Genes Down-Regulated In Brain Vs Spinal Cord Derived OPCs From P7 Mice PMID30078729
Study: PMID:30078729
